Organism: Homo sapiens
Source: CM4AI KOLF21J CRISPRi Gene Perturbation Atlas, Harmonizome

Up-regulated genes (235):
TMEM176A, IL5RA, ITIH4, UFSP1, CEP295NL, VWA3A, NDST4, NAPSA, TBX6, TRAPPC10, CELA2A, TACR2, MINDY4B, SLC22A11, NUP205, ALX1, OR2AJ1, UNC5D, NR1H4, SIAH3, REP15, C2orf92, NFILZ, ATP5PF, EFCAB3,
SEC62, LRG1, GPRC6A, TCF21, GDF6, PRR19, TAAR6, NXPE1, AGR2, SAE1, BUB1B, LAMB3, STRIT1, CFH, NUTM2B, MRPL30, C8orf48, MARCHF4, TNFAIP3, SPAG6, RAB3IL1, ATP8B4, CX3CL1, ACO2, SOSTDC1,
ETV7, HLF, CPHXL, GNG8, SLC22A10, SLC13A5, PCDHB13, SLC38A8, ATXN2L, RNF17, R3HDM4, TPPP2, PAPOLB, MYOG, ATP13A4, EHHADH, TAF6, RIMS2, WASHC3, GON4L, OTOF, ING2, CITED1, NLRP14, MISP3,
CEACAM8, SNTN, HGD, IRF7, QRSL1, PRSS51, CRYGB, PFAS, TMEM86B, IL4I1, CRYBA1, TKTL1, CEP135, BMX, SAPCD1, ASPG, XKRX, BSX, LILRB3, ACD, MPIG6B, TFEC, ALX3, CASS4, ZNF541,
AGBL4, P2RY8, BRDT, MTCL1, BTN1A1, TNFRSF6B, PBOV1, BAD, SLC10A6, ADTRP, BRINP2, ABCA4, OTOA, OPTC, RANBP2, UBQLNL, MAGEA4, KRIT1, RFX1, SYP, SCAMP2, ASB14, PRR4, RTL9, GASK1A,
ARFGEF3, ZNF556, LRRC66, UBXN10, FBXO39, SCG2, METTL25B, IRX3, FOXN4, ABCA9, PCDH1, SLC6A13, NCKAP5, ITGA11, CSNK2A3, PCBP3, UPP2, OR56B1, UBA7, PHOSPHO1, PKD2L1, RBBP7, AQP4, CFAP206, ICAM5,
NOD2, TBX10, UTP14A, KCTD16, CPA5, TEX12, SNAP25, DCLK3, KCNK16, SLC17A8, SPI1, ALG11, DNAJC3, B3GNT3, ADAP1, H2BW2, MPP4, OTP, NKX6-2, DKK2, FETUB, BTLA, FUNDC2, CNR2, CNTF,
CCNA1, CEACAM6, ADAM7, EPOP, ISL1, WFDC13, TMIE, KCNK7, HPR, FGF23, ZNF572, CCDC170, ANKK1, FAM216B, TAMALIN, F10, SLC25A53, SMPD1, F5, MUC16, TNP1, GRXCR1, ZSCAN12, NTN1, GPC3,
ZFP57, ERVV-1, SIX1, BGN, ENTPD2, PCLO, ENPP3, TMEM212, ANXA10, LY6H, TDO2, VWC2L, MYO1A, PLA2G4B, SP6, SAP130, NLRC3, PAGE4, STX11, SH2D4B, DNAJC5G, C10orf90, GOLGA7B, CHRDL2, SPAAR,
GYPE, GHRH, INTS6L, SLN, DGAT2L6, CIMAP1D, EDAR, CIMAP1B, RPRD1A, MYOZ2

Silenced gene: NKG7
